Gene set: CPC006 HCC515 24H-BRD-K43620258-80.0
Species: Homo sapiens
Database: Enrichr library LINCS L1000 Chem Pert
Set type: genes differentially expressed after treatment with a drug or compound
Resource: https://clue.io/

Up-regulated or higher (75):
LAP3, RNF34, POLE2, FAM149B1, ATP6V1C1, ERLIN1, EI24, DLEC1, NOSIP, CDH3, SYK, CAV3, HSPG2, EZH1, DCAF10, JPT2, AKR1C2, AMDHD2, MAIP1, PMM2, ENDOU, HLF, HTR5A, ARHGEF3, SYNGR3,
SH3BP5, C2CD5, ASCC1, PPARG, NPC1, C11ORF48, CYP2E1, THAP11, GRID2, MPIG6B, SDHAF3, EMC7, HSD17B11, BTF3P11, HEBP1, DNMT3L, CDHR1, ACTG1, EDEM3, APOE, ZNF329, INVS, APOBEC3A, TAX1BP1, PTK2B,
HEMK1, CCR9, COL1A1, JUN, CAV2, FERRY3, PRKAG2, FAM234B, VIPAS39, ALOX5AP, CCL25, DMP1, GTSE1, PHKB, ASRGL1, CLN5, CHRNA9, ANP32A, ADD3, TRIM13, ATP6V0E1, HFE, ATF4, ATP2B1, CREB1

Down-regulated or lower (215):
ABHD2, ACADL, ACOT13, ACTA1, ACTB, ACTR5, ADAM5, ADAMTS9, ADCK2, ADCY1, ADGRA2, ADGRE3, AGGF1, AKR1C1, AKT1, AKTIP, ALAD, ALDOA, ALOX12, ALOX12B, ALOX5, AMBRA1, AMD1, AMH, AMOT,
ANAPC5, ANKHD1, ANKLE2, ANKRD12, ANKRD2, ANO10, ANXA3, AP4S1, APAF1, APOA1, APP, APPBP2, APRT, ARAP3, ARFGEF2, ARHGAP26, ARHGDIB, ARHGEF10, ARL1, ARMC8, ARMCX5, ARSB, ARTN, ASB1, ASB8,
ASNS, ASTN1, ATP5MJ, ATP6V0A1, ATP6V0A2, ATP6V1D, ATP8B4, BCAR3, BCL2, BCL6, BICC1, BTD, BTF3, BTN3A1, BZW1, C2CD2, C7, C8A, CACNA1I, CALR, CAPNS1, CAPRIN1, CD164, CD47, CD58,
CD6, CD84, CDC14A, CDC16, CDC42EP3, CDH18, CDKL5, CDKN2D, CENPA, CENPN, CEP135, CES3, CETP, CHD9, CHRNA4, CLEC1B, CLEC5A, CLEC7A, CLTC, CLTCL1, CNIH1, CNOT2, CNOT4, CNTNAP1, COA1,
COL4A6, COL5A1, COX5B, COX6A1, COX7C, CREBBP, CRISP3, CRK, CRYBB1, CXCL1, CYP2C9, DAXX, DBN1, DCAKD, DDX5, DEGS1, DNAAF1, DNPH1, DOT1L, DPY19L2P2, DUSP3, DYNC1H1, EED, EGFR, EIF4EBP1,
EIF5A, ELMO1, ELOVL5, ESRRA, ETF1, FBXW4P1, FERMT2, FGFR1, FGFR2, FKBP14, FLAD1, FOLH1, FRAT1, FRAT2, FUBP1, FUT2, FXYD3, GABBR1, GABRG2, GAS7, GDF2, GFI1B, GFPT1, GK, GLRX,
GM2A, GMIP, GML, GMPR2, GNB3, GPATCH3, GPLD1, GPM6A, GPX7, GTF2A1, GTF2E2, GUCY1A2, H2AC4, H2AC6, H2AC8, H2BC5, H2BC9, HAMP, HNRNPC, HOXC4, HPCA, HROB, IARS2, IDH3G, IKBKE,
IL1B, JMJD6, KIFBP, LAGE3, LAMA3, LDAH, LMX1B, LRRC41, LSR, MACF1, MBTPS1, MRM2, MTA1, MYDGF, NENF, OXCT1, PAFAH1B1, PAFAH1B3, PEX11A, PNMT, POP4, PPP1R13B, PRKACA, PTPRC, RPL39L,
RPN1, SACK1E, SATB1, SMC4, SNHG20, STAT5B, TIMM10B, TIMM17B, TOMM34, TRAM2, WASF3, XBP1, YKT6, ZC2HC1C, ZNF862
